# Clobetasol propionate_CFPAC-1

Organism: Homo sapiens
Source: Harmonizome dataset Tahoe Therapeutics Tahoe 100M Perturbation Atlas
Set type: drug perturbation
Association: gene-drug perturbation associations by differential expression of gene following drug perturbation
Measurement: gene expression by RNA-seq

Clobetasol propionate perturbation in CFPAC-1 cell line (Tahoe Therapeutics)

Increased expression (100):
- AKAP12 (A-kinase anchoring protein 12)
- EFNA5 (ephrin A5)
- TRIO (trio Rho guanine nucleotide exchange factor)
- TANC2 (tetratricopeptide repeat, ankyrin repeat and coiled-coil containing 2)
- AHNAK (AHNAK nucleoprotein)
- MAP4K4 (mitogen-activated protein kinase kinase kinase kinase 4)
- P4HA1 (prolyl 4-hydroxylase subunit alpha 1)
- BIRC3 (baculoviral IAP repeat containing 3)
- SYNE2 (spectrin repeat containing nuclear envelope protein 2)
- ALCAM (activated leukocyte cell adhesion molecule)
- AKAP13 (A-kinase anchoring protein 13)
- IRAK3 (interleukin 1 receptor associated kinase 3)
- BICC1 (BicC family RNA binding protein 1)
- FKBP5 (FKBP prolyl isomerase 5)
- KMT2C (lysine methyltransferase 2C)
- PTPN12 (protein tyrosine phosphatase non-receptor type 12)
- ESYT2 (extended synaptotagmin 2)
- FAT1 (FAT atypical cadherin 1)
- SSBP2 (single stranded DNA binding protein 2)
- NRG1 (neuregulin 1)
- ERRFI1 (ERBB receptor feedback inhibitor 1)
- RASAL2 (RAS protein activator like 2)
- LMO7 (LIM domain 7)
- PHF3 (PHD finger protein 3)
- GCLC (glutamate-cysteine ligase catalytic subunit)
- SPAG9 (sperm associated antigen 9)
- SERPINA1 (serpin family A member 1)
- EHBP1 (EH domain binding protein 1)
- APP (amyloid beta precursor protein)
- PITPNC1 (phosphatidylinositol transfer protein cytoplasmic 1)
- GBE1 (1,4-alpha-glucan branching enzyme 1)
- LOX (lysyl oxidase)
- CCNY (cyclin Y)
- TBC1D8 (TBC1 domain family member 8)
- HOMER2 (homer scaffold protein 2)
- NPAS2 (neuronal PAS domain protein 2)
- TOP1 (DNA topoisomerase I)
- STRN3 (striatin 3)
- SCD (stearoyl-CoA desaturase)
- SAMD4A (sterile alpha motif domain containing 4A)
- FLNB (filamin B)
- THSD4 (thrombospondin type 1 domain containing 4)
- RBM39 (RNA binding motif protein 39)
- BCL2L1 (BCL2 like 1)
- CLTC (clathrin heavy chain)
- LPP (LIM domain containing preferred translocation partner in lipoma)
- FGD4 (FYVE, RhoGEF and PH domain containing 4)
- TJP1 (tight junction protein 1)
- PDE4D (phosphodiesterase 4D)
- KIF13B (kinesin family member 13B)
- BIRC6 (baculoviral IAP repeat containing 6)
- RAD51B (RAD51 paralog B)
- FTH1 (ferritin heavy chain 1)
- ANKRD11 (ankyrin repeat domain 11)
- MCU (mitochondrial calcium uniporter)
- ABL2 (ABL proto-oncogene 2, non-receptor tyrosine kinase)
- GFPT1 (glutamine--fructose-6-phosphate transaminase 1)
- HNRNPC (heterogeneous nuclear ribonucleoprotein C)
- BCAR3 (BCAR3 adaptor protein, NSP family member)
- AHNAK2 (AHNAK nucleoprotein 2)
- RCOR1 (REST corepressor 1)
- DOCK5 (dedicator of cytokinesis 5)
- DPYD (dihydropyrimidine dehydrogenase)
- SEC31A (SEC31 homolog A, COPII component)
- MACF1 (microtubule actin crosslinking factor 1)
- NEDD4L (NEDD4 like E3 ubiquitin protein ligase)
- TTC3 (tetratricopeptide repeat domain 3)
- ACSL3 (acyl-CoA synthetase long chain family member 3)
- HELZ (helicase with zinc finger)
- FNDC3B (fibronectin type III domain containing 3B)
- ZFAND3 (zinc finger AN1-type containing 3)
- RPRD1B (regulation of nuclear pre-mRNA domain containing 1B)
- YAP1 (Yes1 associated transcriptional regulator)
- PICALM (phosphatidylinositol binding clathrin assembly protein)
- GAREM1 (GRB2 associated regulator of MAPK1 subtype 1)
- PRKCA (protein kinase C alpha)
- MON2 (MON2 regulator of endosome-to-Golgi trafficking)
- ERBIN (erbb2 interacting protein)
- MYO9A (myosin IXA)
- PYGB (glycogen phosphorylase B)
- ARHGAP5 (Rho GTPase activating protein 5)
- GOLGB1 (golgin B1)
- ZSWIM6 (zinc finger SWIM-type containing 6)
- FNIP1 (folliculin interacting protein 1)
- DSCAM (DS cell adhesion molecule)
- SEMA3C (semaphorin 3C)
- TRIP12 (thyroid hormone receptor interactor 12)
- IGF2BP2 (insulin like growth factor 2 mRNA binding protein 2)
- MAP2K1 (mitogen-activated protein kinase kinase 1)
- CLIC4 (CLIC family member 4)
- TFPI (tissue factor pathway inhibitor)
- CEP70 (centrosomal protein 70)
- DYNC1H1 (dynein cytoplasmic 1 heavy chain 1)
- COPA (coat protein complex I subunit alpha)
- CTNNA1 (catenin alpha 1)
- ARIH1 (ariadne RBR E3 ubiquitin protein ligase 1)
- SHROOM3 (shroom family member 3)
- EGFR (epidermal growth factor receptor)
- NRIP1 (nuclear receptor interacting protein 1)
- SCFD1 (sec1 family domain containing 1)

Decreased expression (100):
GAPDH PTMA TMSB10 ERO1A MT2A NDRG1 FTL HLA-B B2M RPLP1 COXFA4L3 ISG15 TPT1 PLAU HMGA1 KRT19 RPS8 RPL23 RPL35A VIM RPL19 FUT8 ACTG1 RPS6 EIF1
HSP90AA1 GPRC5A PLAUR MT1X RPS19 SEMA4B IFI27 LOC112694756 TMSB4X IER3 IGFBP3 SLC38A1 NAMPT RPS29 ITGA2 LCN2 RPS23 ARHGAP26 RPS21 RPLP0 RPS27A RPL34 CSTB RPL9 S100A6
PARP14 RPS24 RPS3 APOL1 RPL37A RPL11 RACK1 HSPA5 DDIT4 SLC5A3 ELF3 TM4SF1 POTEF NHS ZFP36L1 RPL31 FAM162A CD47 SMAD3 IFI16 CALM1 CDCP1 NUCKS1 IFIT3 RPS14
ARL6IP1 RPS25 RPLP2 RPS27 LAMC2 PABPC1 SERPINB1 MMP7 SEMA3A RPL28 KIAA1217 IFITM1 RPL5 S100A10 CD44 MARCKS RPS12 HLA-E ENO1 HLA-A FOSL1 CALM2 ATP1B1 PKM MX2
